Organism: Homo sapiens
Source: Enrichr library LINCS L1000 CRISPR KO Consensus Sigs
Set type: genes differentially expressed after knockdown, knockout, mutation or overexpression of the named gene
Resource: https://maayanlab.cloud/sigcom-lincs/#/Download

Up-regulated or higher (248):
ACAT2, ACSL6, AGRN, AKR1B10, ALCAM, ANP32E, ANPEP, ANXA6, AQP1, AQP3, ARG1, ARHGAP19, ARID4A, ASPM, ATP10B, ATP1A1, ATP2A2, AZU1, B4GAT1, BAP1, BASP1, BCLAF1, CA12, CA2, CALML3,
CASP2, CAV1, CBX1, CCND1, CCNF, CD320, CDC25B, CDC7, CDCA4, CDH2, CDKN1B, CEBPA, CELSR2, CENPE, CFD, CIT, CLC, CLCA1, CNOT7, COPS7A, CRYBG1, CTBP1, CTR9, CTSG, CXCL12,
CXCL14, CXCL6, CYTL1, DAG1, DDX10, DEFA4, DEFA5, DEFA6, DIO2, DIRAS3, DLGAP5, DNAJA3, DNASE1L3, DSC3, DSG1, DSG3, EFNB2, ELANE, EMX2, ENO2, EPHB2, ERLIN2, FABP1, FANCG, FASN,
FBN2, FCGBP, FGFR3, FHOD1, FKBP9, FLOT2, FOCAD, FOXF1, FOXM1, FSTL1, GAA, GALNT10, GATAD2A, GATM, GGH, GPA33, GPM6A, GPSM2, GTSE1, GYS1, HBB, HELLS, HLTF, HMGB1, HNRNPA3,
HNRNPH1, HSPB1, IARS2, ICMT, IGFBP2, IGFBP4, IGFBP5, IL11RA, IMPA2, IMPDH2, JAG2, KANK1, KIF14, KIF15, KRT1, KRT10, KRT2, KRT5, KRT6A, KRT6B, LAMC1, LAMP5, LANCL1, LIG1, LMNB1,
LOXL2, LRIG1, LRP4, LSM5, LUC7L2, MAB21L2, MDN1, MELK, MFHAS1, MGLL, MLC1, MLEC, MS4A3, MSX1, MT2A, MTHFD1, NCAPD3, NCAPG, NCAPG2, NEIL3, NELL1, NES, NETO2, NFIB, NOTCH2NLA,
NRN1, NSD2, NTRK2, NUCKS1, OLFM1, OLFM4, OPHN1, PBK, PDE4B, PI3, PIK3C2B, PKP1, PLAC8, PLAT, PLIN2, PLK1, PLPPR4, POPDC3, PRC1, PRDX2, PRG2, PRKDC, PRRC2B, PRTN3, PSAT1,
PTCH1, PTX3, PUS7, RCAN1, RCN2, REG3A, RNASE2, RNASE3, RNPS1, RRAGA, S100A2, S100A8, SACS, SATB2, SCD, SCD5, SELENBP1, SELENOP, SERPINB4, SF3B3, SFN, SHCBP1, SLC17A3, SLC22A5, SLC2A4RG,
SLC39A6, SLC75A1, SLCO1B3, SORD, SPAG5, SPARCL1, SPINK4, SPINK5, SPRR1A, SPRR1B, SPRY4, SRM, SRRM2, STOM, STOML2, SUB1, SYNE2, TACC1, TAF15, TBC1D9B, TCN1, TFDP1, TFF3, TIMELESS, TMCC2,
TNC, TP63, TPBG, TPI1, TPR, TRIM29, TSPAN3, TSPAN5, TSPAN7, TUBB, TUBB4B, TYRP1, UBR7, UGT2B17, UNC13B, USP7, VWF, XPO1, XPO7, ZBTB18, ZNF318, ZNF512B, ZYX

Down-regulated or lower (242):
ABHD11, ACP5, ADO, AEBP1, AHR, AKAP12, AKAP8, AKAP8L, ALB, AMIGO2, ANXA4, APOBEC3G, APOC1, ARHGEF3, ARMCX1, ARPP19, ASPN, ASS1, ATF3, AZGP1, BEX4, BIK, BMP4, CALB1, CCDC69,
CCL5, CCL8, CCN2, CCNB1IP1, CD14, CD52, CD55, CD86, CDC34, CDKN1A, CDS1, CES1, CFB, CHAC1, CHGB, CHI3L1, CHIC2, CLDN7, CLEC7A, COBL, COCH, COG7, COL10A1, COL11A1, COX7A1,
CP, CPM, CRIP1, CRYAB, CST1, CTSH, CXCL10, CXCL11, CXCL13, CXCL9, CYP1B1, DACT1, DCN, DDIT3, DEPP1, DEPTOR, DNAJB1, DNAJC15, DOCK4, DUSP10, ECM2, EFNA1, EGFL6, EGR1, EGR2,
EPCAM, F5, FGB, FGG, FGL2, FILIP1L, FN1, FOXO1, FRMD4B, FTH1, GABARAPL1, GABRP, GADD45A, GATA6, GCH1, GCHFR, GLRX, GPNMB, GTF2B, GUCY1A1, GULP1, GZMA, HDAC9, HERC6, HERPUD1,
HLA-DQA1, HNMT, HSPA1A, HSPA6, HSPH1, HTATIP2, IFIH1, IFIT1, IFIT3, INHBA, INPP4B, INSM1, ISG15, ISG20, JMJD1C, KCNS3, KLHL24, KRT18, KRT19, KRT7, KYNU, LAT2, LCK, LGALS2, LHFPL2,
LIMK2, LMCD1, LPAR6, LRRC1, LRRC15, LTF, LUM, LY96, MAF, MAGEA3, MAGEA6, MEIS2, METRN, MFAP5, MICAL2, MLPH, MMP1, MSMB, MX1, MYO5C, MYRF, MZB1, NEU1, NID2, NME5,
NOX4, NPEPL1, NR4A2, NRBF2, NUAK1, NUDT4, NUPR1, PBX3, PCP4, PDE4DIP, PDGFRA, PDHX, PEG3, PHACTR2, PHLDA2, PHYH, PIEZO2, PLAAT3, PLAAT4, PLK2, PMAIP1, POLD4, PON3, POSTN, PPFIBP2,
PPP1R15A, PROM1, PRSS8, PSAP, PSCA, PTGER4, PTRH2, QPCT, RAB9A, RALA, RAP1GAP2, RARRES2, RBP4, RGS10, RNF103, RPS4Y1, RTP4, RXYLT1, SAT1, SCGB2A1, SERINC5, SERPINA3, SERPINA5, SERPINB1, SFRP4,
SHTN1, SINHCAF, SLC38A2, SLC7A7, SLPI, SNAI2, SORBS2, SPINK1, SPINT1, SSBP2, ST18, ST6GALNAC5, STK26, TACSTD2, TAX1BP3, TCTA, TDO2, TFPI2, TGM2, THBS2, TIMM13, TIPARP, TM4SF1, TMPRSS3, TNFSF10,
TOX3, TPD52L1, TPPP3, TSPAN1, TSPAN15, TSPAN8, TYMP, UBE2L6, UCHL1, VAMP8, VCAN, VNN1, WDR7, YPEL5, ZNF544, ZNF652, ZNF91

Gene set: CHRNA1
